# Ceramide

Organism: Homo sapiens
Source: Enrichr library LINCS L1000 Chem Pert Consensus Sigs
Set type: genes differentially expressed after treatment with a drug or compound
Resource: https://maayanlab.cloud/sigcom-lincs/#/Download

Up-regulated or higher (248):
ACSL5, ACTA2, ACTR2, ADAMTS1, ADI1, AGAP1, ALDH3B2, ANXA1, AP2M1, APOBEC3B, ARHGEF18, ASAP1, ASPM, ATAD2, AZIN1, BBOX1, BCL11A, BHLHE41, BTG3, C2CD2, CANX, CAPZB, CASP2, CCN2, CCNB2,
CD40, CD74, CDC20, CDC42EP3, CDC42EP4, CDH11, CENPF, CEP70, CHI3L1, CHMP4A, CHN1, CIAO3, CLCA4, CLDN3, CLIC5, CLNS1A, CLTB, CNN3, CNOT6, CNPY3, COL4A3, COPS7A, CPSF7, CRABP2, CRYBG1,
CSGALNACT1, CST6, CWH43, CX3CL1, CXADR, CXCL14, DCT, DDX3Y, DHCR24, DLST, DNAJB1, DOK5, DPP4, DSG1, EAPP, EDEM1, EIF1AY, EMP2, EPB41L4B, EPN2, ESR1, ESRP1, EXT1, FHOD3, FOLR1,
FOXF1, FOXF2, FST, FTO, GAL, GATA6, GEM, GNAS, GPA33, GPRC5A, GPSM2, GRB7, GREM1, HLA-DRB1, HMGA1, HNMT, HNRNPA0, HSPA4, ID4, IFI44, IFIT1, INAVA, ITM2C, ITPKB, JCHAIN,
JMJD6, KCTD14, KDM5D, KIF14, KLK10, KLK11, KLK5, KLK6, KLK7, KLK8, KRT15, KRT7, KRT81, LAMB3, LGALS3, LIF, LMNB1, LRRC1, LY75, MAGEA1, MAGEB2, MAMLD1, MAP3K5, MAP7, MAT2A,
MDFIC, MEIS2, MRPS2, MS4A12, MSH2, MSLN, MT1E, MX1, MXI1, MYBL1, MYLK, NARS2, NAV2, NCOA2, NDNF, NECTIN3, NEDD9, NEK2, NLRP2, NPTX2, NR2F1, NR3C1, NR4A2, NT5E, NUSAP1,
NVL, NXN, OBSL1, OLFM4, OPN3, OXA1L, OXTR, PAEP, PAK1, PAK2, PARP8, PBX3, PCK1, PDE4B, PDGFRA, PDLIM4, PEG10, PGGHG, PIEZO1, PIP4K2A, PLAU, PLEKHA5, PPP2R5E, PRDX2, PRKCA,
PRPF4, PSMD2, PTGS1, PTN, RAD21, RAPGEF5, RASA4, RGCC, RNF139, RNH1, ROBO1, RPP38, RPS4Y1, SATB2, SCGB1D2, SCRIB, SEMA5A, SEPHS1, SERINC3, SERINC5, SERPINA5, SERTAD2, SGK1, SH3BP4, SLC16A5,
SLC1A1, SLC26A3, SLC34A2, SLCO3A1, SORL1, SOX9, SPON1, SPRY4, SSBP3, ST6GALNAC5, SULF1, SVIL, SYNJ2, TACSTD2, TBX3, TCEA1, TCF7L2, TENT5A, TFAP2C, TFPI2, TGFBR3, TIMP3, TM4SF1, TMPRSS3, TNC,
TNFRSF11B, TNFRSF1A, TOB1, TRAM1, TRIB2, TRIM14, TRIM29, TRPS1, UPF2, VGLL4, VPS28, VTCN1, WEE1, YME1L1, ZBED1, ZDHHC6, ZEB1, ZFP36L2, ZHX2, ZMIZ1, ZNF117, ZNF331, ZNF586

Down-regulated or lower (246):
ACKR3, ACSL1, ACTA1, ACTC1, ACTN2, ADAM9, AGR2, AGTR1, AHNAK2, AIF1, AK4, AKR1C1, AKR1C2, ALDH1A1, ANXA10, APOD, APOL1, ATP1A2, ATP2A2, BEX1, BIN1, BPGM, BPHL, BTBD3, C1QA,
C1QB, C1QTNF3, C3AR1, CA12, CA9, CACNA1A, CAMK2B, CASQ2, CCDC88A, CCL5, CD14, CD163, CD36, CDK4, CEACAM5, CFB, CFH, CILP, CKM, CLEC2B, COA1, COCH, COL3A1, COX7A1, CPA3,
CPD, CPVL, CRYM, CSRP3, CST3, CST7, CTSH, CYFIP2, CYP26B1, CYTL1, DAPK1, DEPP1, DES, DLK1, DNAJC12, DPT, DYSF, ENO3, ERMP1, F13A1, FABP4, FAM3C, FBXO11, FCGR2B, FCGR2C,
FGF9, FKBP1B, FOLR2, FPR1, FUCA1, FUT9, FXYD3, GALNT7, GASK1B, GCH1, GMDS, GNG10, GPX2, GRB14, HBB, HDDC2, HOPX, HSPG2, ICA1, IFI30, IGF2BP3, IGFBP4, IL32, INSM1, ITGAV,
ITM2A, KDELR3, KDM6A, KLHL41, LAMB1, LAMC1, LBP, LDB3, LHFPL6, LRRC17, LSM5, LTF, MAGED1, MAGEH1, MAP3K7CL, MB, MCTP1, ME1, MECOM, METTL5, MFAP3L, MFAP5, MGP, MICAL2, MLF1,
MTCL1, MUC5AC, MUC5B, MYBPC1, MYH2, MYH3, MYL1, MYL2, MYL4, MYO6, MYOT, MYOZ2, NID2, NKG7, NNMT, NPY1R, NR2F6, NRN1, NUPR1, PAN2, PCCB, PCNA, PDE4DIP, PDGFRL, PEG3,
PFN2, PHKA1, PIAS2, PIN1, PIP, PIR, PLBD1, PLCB4, PLD3, PLK2, PLOD2, PLS1, PLTP, PNKP, PNMA2, PPM1H, PPP1R16B, PPP1R1A, PRDX4, PRKAR2B, PRR4, PRUNE2, PTGER3, PVALB, QSOX1,
RABAC1, RAMP1, RBX1, RCN1, RGS5, RNASE1, RRAS, RRP8, S100B, S100P, SAT1, SCD, SELENOW, SERPINA1, SH3BGR, SLC25A14, SLC2A10, SLC35G2, SLN, SORBS1, SPINK1, SPRY1, SRPX2, STAB1, STATH,
SYNE1, SYT1, TBC1D16, TBC1D4, TBCB, TCN1, TCTA, TENM1, TESC, TFF3, TGFBR2, THBS4, TLR4, TMED3, TMEM120B, TMEM231, TMEM47, TNFAIP6, TNFSF10, TNNC1, TNNC2, TNNI1, TNNT1, TPST2, TRIM8,
TRPM4, TSC22D3, TSPAN1, TSPAN13, TSPAN15, TSPAN31, TSPAN8, TTN, TUBB2A, TUBB2B, UAP1, UCHL1, UQCR11, UQCRQ, VNN1, VOPP1, VSIG4, VWF, WASF1, ZIC1, ZNF226
